Set: Fluvoxamine (maleate)_NCI-H1573
Species: Homo sapiens
Database: Harmonizome dataset Tahoe Therapeutics Tahoe 100M Perturbation Atlas
Description: Fluvoxamine (maleate) perturbation in NCI-H1573 cell line (Tahoe Therapeutics)
Set type: drug perturbation
Association: gene-drug perturbation associations by differential expression of gene following drug perturbation
Measurement: gene expression by RNA-seq

Increased expression (100):
SLTM, LMO7, SEMA3C, ELL2, ERRFI1, CEMIP, TMSB10, LAMC2, STC1, NSUN6, ATP2B1, BCAR3, MCL1, SAMD4A, AKAP12, AKAP13, AREG, FTH1, PHLDB2, GRAMD1B, NFKB1, FNDC3A, PM20D1, MT2A, CXCL8,
HSP90AA1, HIVEP2, ITGB1, PITPNC1, PTMA, BMP6, INTS6, CALM1, ARIH1, DSCAM, PDE4D, LAMA4, DOCK5, CIB1, TNFAIP8, RPL35A, MACF1, CD55, EGR1, RPS3, NR3C1, LAMB3, TOP1, RPL37A, CST3,
EXT1, IFI6, SEC61G, GRB10, MYO1E, NR4A3, PDLIM5, CEACAM5, CPE, HOMER1, LOC102724023, S100A10, DIAPH1, CTNND1, S100P, SVIL, DSPP, RPS12, RNF149, RAB27B, SERPINE2, OFD1, ANXA1, IRS2, CD163L1,
TJP1, EZR, CTSL, TPM4, FZR1, SPAG9, SIK3, NTN4, EPAS1, RPS17, ZEB1, YWHAB, B2M, MBNL1, EIF2AK2, RPL31, AGPAT4, NR4A2, OXSR1, DUSP16, MYL6, DUSP5, S100A11, PLAUR, HSP90AB1

Decreased expression (100):
ERO1A, TXNRD1, GAPDH, ASPH, GCLC, NDRG1, PHLDA1, LOC112694756, CAV1, SLC7A11, AKR1C1, PABPC1, MKI67, NAMPT, PKM, CES1, EGFR, TBC1D22A, SEMA4B, PTGS2, HSPA5, RBPJ, TMEM165, PTPRM, HDLBP,
NGLY1, BRWD1, KCMF1, TPD52, LRP1B, ANKRD10, RICTOR, WASF2, BBX, SOD2, PATJ, DDX17, PDIA3, ARID2, P4HB, CDCP1, BIRC6, RUNX1, VOPP1, KDM5B, WDR45B, CAMTA1, ASH1L, TAS2R14, TLK1,
DNAJC3, FHIP1A, CNOT1, RAB1A, SLMAP, PPP1R15B, FER, PAPOLA, RPL4, FAM13A, NDE1, ZC3H11A, BRWD3, ECT2, ADAM9, SMAD3, MGST1, NPAS2, PPP2R2A, H1-0, AGAP1, WDFY3, UBAC2, ARHGAP32, GCLM,
NABP1, UGGT2, UVRAG, LRBA, TKT, GORASP2, MYO1B, RLF, AHNAK, ZNF292, ADAM17, ACTG1, SHANK2, HSP90B1, ANKRD17, TMTC2, GSK3B, KDM2A, UBC, CDC73, KMT2A, NUP58, GM2A, GPC6, UGDH
